Organism: Homo sapiens
Source: Enrichr library RNAseq Automatic GEO Signatures Human
Set type: genes differentially expressed between conditions of a GEO RNA-seq study

Up-regulated or higher (250):
AADAC, ABAT, ABHD10, ABHD12B, AC234582.2, ADAMTS2, ADGRG6, ADORA1, ALAD, ANXA10, ANXA5, APOL2, ARL4C, ARPC5, ATP8B3, ATXN3, B3GALT4, BEGAIN, BMP4, BST2, C12orf76, C13orf42, C1QL1, C5AR1, CABP1,
CACNA1G, CALB1, CAMK1, CAP1, CAP2, CD7, CD99L2, CEND1, CFL2, CH17-478G19.2, CLIC3, CNTNAP3, CNTNAP3B, COL17A1, CPOX, CPT1C, CRACDL, CRIP2, CTD-2311M21.2, CYP27B1, CYP4F22, DDHD1, DDX11L9, DDX60, DDX60L,
DENND5B, DHRS1, DIRAS3, DKK1, DLG4, EFR3B, EHD2, EIF5A2, EMP3, ENC1, EPB41L1, ETV1, FAM32A, FAM89B, FBXO27, FGFR3, FOXC1, GABRP, GALNT8, GFPT2, GLIPR1, GLMP, GMFB, GNAI1, GNAI2,
GNE, GRIK4, GSN, GSTT2, GYS1, HAP1, HBA2, HCN2, HHLA1, HLA-DRB1, HSH2D, HTR7, HYAL1, ID2, ID3, IFI35, IFIT1, IFITM1, IFITM2, IFITM3, IGF2, IGF2BP3, IGFBP6, ITGB4, ITPRID2,
JAK3, JCAD, KATNAL1, KCNH3, KCNN4, KCTD7, KHDC1L, KHSRPP1, KIF5A, KLHL15, KRR1, KRTAP3-1, LIMS2, LIX1L, LPCAT3, LPIN3, LRRK1, LYPLAL1, MAGED2, MALSU1, MAP3K12, MBNL1, MBNL3, MEOX1, MINDY2,
MIR1915HG, MSRB3, MSX1, MT1X, MT2A, MTAP, MTMR11, MUC1, MYBPH, NES, NKD2, NOVA2, NR2F1, NR2F2, NR5A2, NRBP1, NTNG2, OAS1, OGDHL, PABIR2, PALLD, PAQR7, PAX2, PBX1, PDCL3,
PDGFC, PDK2, PDPR, PEAK1, PLEKHA4, PML, PPFIA4, PPME1, PPP2R5D, PRAME, PRKACB, PRKG1, PRSS30P, PSAPL1, PSD, PTMS, PTPN6, RARG, REEP2, RFX5, RIMS2, ROGDI, RP11-140L24.4, RP11-240B13.2, RP11-417L14.1,
RP11-568K15.1, RPL36AL, RPL7P1, RRAS, RTL5, RTL8C, RTTN, SAMD11, SAMD5, SAMD9, SCAMP5, SCARA5, SCGB3A2, SEC14L4, SECTM1, SEMA3A, SEMA3C, SEPTIN5, SESN3, SFR1, SH3BGRL, SHFL, SHH, SKIDA1, SLC25A35,
SLC43A2, SLC44A3-AS1, SLC6A18, SNAI1, SPOCK3, SRGAP1, STAT1, STMN3, STN1, SUSD2, SWAP70, SYN1, SYNM, TANK, TENM3, TENT5C, TGFB2, THRB, TIMM50, TIMP1, TMC8, TMEM131, TMT1B, TNNT1, TOP1,
TPTEP1, TRIM21, TRIM3, TRIM34, TRIM55, TTLL7, TUBB3, TUBB4A, TUBB8P1, UPK3B, UTRN, VAMP1, VAMP3, VCAN, VIM, VWA5A, WLS, WNT16, XRCC4, ZCCHC24, ZEB1, ZIC2, ZNF488, ZNF512, ZNF804A

Down-regulated or lower (250):
FAM86B1, BTC, MYO1B, CCDC9B, PROM1, FIBCD1, SLPI, NEDD4L, TRIM16, PALM2AKAP2, FGD6, GALNT12, MET, CHML, CDC42EP1, IQANK1, PATJ, CTD-2132N18.3, CLDN7, PKP3, SLC27A1, TSPAN13, AREG, ST14, TRNP1,
TENT5B, PLEKHA6, FYN, EXTL3, LMO4, RUNX2, HNF1B, INAVA, RAMP1, TTC7A, EHF, RIN3, NPC2, PRKCH, OR7E14P, SOWAHB, NCAM1, CABLES1, SLC6A20, PDE5A, KRT7, MEX3A, BICDL2, LHFPL2, HOXB9,
ADAP1, ISM1, PKP2, SNTB1, AP1S3, RPS6KA2, LAD1, TINAGL1, LONRF1, VANGL2, DSC3, AFAP1, TMC4, MALT1, DUSP8, APOBEC3G, BCL2, WNT7B, PRSS22, SH2D3A, DOCK9, PLEKHG1, PLSCR1, COBL, SHROOM2,
CCNP, FAM107B, PLEKHA7, ZNF33B, CDH3, COBLL1, ADM, SEMA3B, ARHGAP42, EREG, DYM, CASP4, CRYBG2, CAMK2D, ZBTB10, ZNF84, ANO1, TGFA, LRAT, IGFBP3, KLRK1, EVA1A, FXYD3, CCNB1IP1, ZNF704,
SERPINA1, ZNF469, TBC1D4, RASGRP1, KLK6, ANXA3, GJB2, ZNF91, CNN3, CHRNB1, MIA, SYK, PATZ1, NXT1, FGF21, CD44, SLC7A11, GPR87, RGMB, PODXL2, MAMDC2, AJUBA, CUEDC1, TSPAN18, ZBED2,
PIK3AP1, RP11-544O24.2, LURAP1L, RAB25, LTBP1, AC255093.1, FRAS1, STAMBPL1, RP4-742C19.12, CDS1, PLCB4, DSC2, CR2, LYRM1, CXCL16, IER5, RBBP8, ESRP1, CHD7, UNC13D, PIK3R1, ARHGAP26, SHROOM3, SH3YL1, BCL7A,
PKIB, KRTCAP3, TRIB3, SGPP2, CRYBG1, AIG1, EFNB2, PLEKHG3, EPCAM, POPDC3, HPD, RND3, COL13A1, ZNF608, PDLIM1, S100A14, AKAP1, ACSL5, GALNT3, CD24, UPP1, CLDN4, ARAP2, SOX4, NT5C2,
FOXQ1, PRRG4, TACSTD2, KLF15, RBP1, KIF26B, PHACTR2, RGS3, F3, TC2N, WWC3, EPAS1, NUP210, KCTD12, LRATD2, EMP1, PROM2, LYPD6B, BMAL2, LAMA3, SERINC2, RPSAP26, CDH1, KLK10, RASGRF1,
EIF4EBP1, SLC35F3, MAN1A1, GALNT7, ADGRG1, MYO1E, LIPG, ARID1A, TCF12, EEF1A1P12, FBN3, SIPA1L2, CEMIP, AP1M2, LEMD1, ADGRA3, PTPRM, HS3ST1, DRD1, SPTBN2, ATP8B1, CCN3, ST3GAL1, KIF21B, ABCA12,
KRT80, TMEM200A, SPNS3, ATP9A, STK39, TMEM125, NRIP1, MARVELD3, MAP2, ARFGEF3, SLC27A2, MAL2, SYNE2, STC2, TLE1, NETO2, PITX1, ZHX2, SMIM3, C6orf132, GLIS3, ATP2C2, GRHL2, TBC1D19, FXYD5

Gene set: Arid1A Arid1B Loss Hct116 GSE101966 2
Study: GSE101966
